# CPC014 HA1E 6H-s1481-10.0

Organism: Homo sapiens
Source: Enrichr library LINCS L1000 Chem Pert
Set type: genes differentially expressed after treatment with a drug or compound
Resource: https://clue.io/

Up-regulated or higher (62):
ABCE1, ACVR1B, ADA, ADCY9, AFF1, ALG12, AP1S1, ASMTL, ATP2A3, C2CD5, CASC3, CCDC91, CDKL3, CIZ1, CLIP1, COL4A3, COX7A2, COX7B, CRB1, CTSE, CXCR4, DKFZP434A062, DNMT1, ECD, ERG28,
FASTKD1, FBXO9, FCAR, GABBR2, GRM4, HESX1, ID3, ID4, IDUA, IFNA16, IFRD1, IL16, INVS, KCNA2, KRT4, L1CAM, LAMP2, LARP1, NOS3, NPRL3, NRIP2, NRIP3, OR10J1, PPFIBP2, PPIA,
PSG3, PTK2B, RENBP, RRN3, SFRP1, SNCA, TBC1D1, TBX10, TFDP1, TRIM13, WASHC3, ZNF407

Down-regulated or lower (38):
B4GALT7, ATP2B2, CYB561D2, NPAS2, ZNF91, ACOX1, FKBP4, GNRHR, GTSE1, GP2, DCUN1D4, CLUL1, PLEKHJ1, TIMM9, IPO7, CAPN1, ERN1, IKBKE, ATG9A, SOX11, CCHCR1, ZNF862, CREB3L1, EHMT1, BIRC3,
CAMK1G, CCL5, ZNF83, CALM1, PGRMC1, NUBPL, LINC00588, BABAM2, ZNF821, TOMM70, MYDGF, DLEC1, DFFB
